Compound: PHA-00767505E
Species: Homo sapiens
Database: DSigDB
Evidence: expression signature from Connectivity Map microarrays

Down in MCF7 cells (73):
- RNFT1 (ring finger protein, transmembrane 1)
- GDE1 (glycerophosphodiester phosphodiesterase 1)
- ARPC4 (actin related protein 2/3 complex subunit 4)
- CA12 (carbonic anhydrase 12)
- NBPF11 (NBPF member 11)
- POGK (pogo transposable element derived with KRAB domain)
- CLDN3 (claudin 3)
- MAP3K7 (mitogen-activated protein kinase kinase kinase 7)
- TP53 (tumor protein p53)
- TUBD1 (tubulin delta 1)
- ARF1 (ARF GTPase 1)
- ATP6V1A (ATPase H+ transporting V1 subunit A)
- LAMP1 (lysosome associated membrane protein 1)
- PRKDC (protein kinase, DNA-activated, catalytic subunit)
- NBPF12 (NBPF member 12)
- SMARCA4 (SWI/SNF related BAF chromatin remodeling complex subunit ATPase 4)
- CLPTM1 (CLPTM1 regulator of GABA type A receptor forward trafficking)
- RFC3 (replication factor C subunit 3)
- TMED2 (transmembrane p24 trafficking protein 2)
- DVL3 (dishevelled segment polarity protein 3)
- ACTB (actin beta)
- POLR2E (RNA polymerase II, I and III subunit E)
- SDHC (succinate dehydrogenase complex subunit C)
- BRIP1 (BRCA1 interacting DNA helicase 1)
- SNORD14C (small nucleolar RNA, C/D box 14C)
- TBC1D3P1-DHX40P1 (TBC1D3P1-DHX40P1 readthrough, transcribed pseudogene)
- VDAC1 (voltage dependent anion channel 1)
- EIF5A (eukaryotic translation initiation factor 5A)
- PPIF (peptidylprolyl isomerase F)
- PIGC (phosphatidylinositol glycan anchor biosynthesis class C)
- HMG20B (high mobility group 20B)
- RANBP9 (RAN binding protein 9)
- MPDU1 (mannose-P-dolichol utilization defect 1)
- GDI2 (GDP dissociation inhibitor 2)
- APLP2 (amyloid beta precursor like protein 2)
- YWHAE (tyrosine 3-monooxygenase/tryptophan 5-monooxygenase activation protein epsilon)
- NBPF9 (NBPF member 9)
- MBTPS1 (membrane bound transcription factor peptidase, site 1)
- SQLE (squalene epoxidase)
- NBPF8 (NBPF member 8)
- NOTCH2 (notch receptor 2)
- MIR3620 (microRNA 3620)
- TAGLN2 (transgelin 2)
- NBPF7P (NBPF member 7, pseudogene)
- NUP62 (nucleoporin 62)
- HSP90AB1 (heat shock protein 90 alpha family class B member 1)
- KLHDC3 (kelch domain containing 3)
- MAZ (MYC associated zinc finger protein)
- ERG28 (ergosterol biosynthesis 28 homolog)
- P4HB (prolyl 4-hydroxylase subunit beta)
- LOC100505991
- GAPDH (glyceraldehyde-3-phosphate dehydrogenase)
- RHOBTB3 (Rho related BTB domain containing 3)
- HPCAL1 (hippocalcin like 1)
- CRK (CRK proto-oncogene, adaptor protein)
- PRUNE1 (prune exopolyphosphatase 1)
- ENO1 (enolase 1)
- STIP1 (stress induced phosphoprotein 1)
- NBPF10 (NBPF member 10)
- TRRAP (transformation/transcription domain associated protein)
- SNORD14D (small nucleolar RNA, C/D box 14D)
- PTPN11 (protein tyrosine phosphatase non-receptor type 11)
- TMEM230 (transmembrane protein 230)
- NBPF15 (NBPF member 15)
- HSPA8 (heat shock protein family A (Hsp70) member 8)
- NCOA3 (nuclear receptor coactivator 3)
- NBPF14 (NBPF member 14)
- MRPS12 (mitochondrial ribosomal protein S12)
- PSMC3 (proteasome 26S subunit, ATPase 3)
- YWHAZ (tyrosine 3-monooxygenase/tryptophan 5-monooxygenase activation protein zeta)
- RRM1 (ribonucleotide reductase catalytic subunit M1)
- MUC1 (mucin 1, cell surface associated)
- APP (amyloid beta precursor protein)

Up in MCF7 cells (3):
HIRA LMNB1 RCC1

Up in PC3 cells (12):
ACTB, ATP6V1A, ENO1, F2RL1, GULP1, PLEC, PRKDC, PRNP, PSEN1, RBBP4, TMED2, TMEM230
